Set: chlorphenesin-2115
Species: Homo sapiens
Database: Enrichr library Old CMAP
Set type: genes differentially expressed after treatment with a drug or compound
Resource: http://www.broadinstitute.org/cmap/

Up-regulated or higher (100):
KLHL25, CRMP1, TLK1, ITGA2, RBM12B, STK4, CHST8, KRIT1, SPTLC2, PIK3IP1, N4BP2L1, MC1R, SLC7A1, MAPK8IP3, SEMA4C, EPS8L1, FGFR1, ETV1, MAGI1, PPIA, CCDC198, CRYBA2, DCAF13, RBM19, FBRS,
NEB, BMP10, PDE6C, FZR1, DSPP, SEC63, CSTF2T, CLU, MIIP, SLC17A2, GUSBP3, CDKL3, GYPB, AGPAT4, HIPK3, RAB31, CRYGD, PDLIM7, IGHG1, LDB1, TM2D1, LRRC40, ABCA1, ARHGEF4, FGF1,
C22orf46P, SERPINA1, ERO1B, EMP1, GLYR1, FUT6, TK2, WIPI2, PPIL2, HHAT, MMP14, SCARB2, CLDN1, B3GNT4, LARGE1, ZBTB22, NCOA3, EML2, RAPGEF5, DAG1, RGS4, FOSL2, HS6ST1, KRT20, ESRRA,
SIRT4, RAB27B, KSR1, PLXNB3, CFAP410, TRIM25, CDC25C, MPPE1, SMPD2, RTEL1, TP53I11, COL8A1, ARMC8, THY1, B4GALT1, ARSB, NPIPB3, REST, CYP3A4, SUGP1, SEMA6D, TRAIP, SARDH, RBM12B-AS1, ZC2HC1C

Down-regulated or lower (100):
GNAZ PLEKHG6 ARHGEF10L MARCHF3 CA5BP1 ABCA3 CLIP4 EPHX2 NUDT2 ZBTB3 BIN3 ANXA2P3 NT5C SLC30A1 DDX31 CFAP44 RAB3IL1 NCS1 MPP3 SHPK TSPAN8 BCAS4 STBD1 AUH MANSC1
ARL14 NPM3 CATSPERZ LIMS2 COBL USP5 ZNF180 FANCE ASPSCR1 TRAPPC2 BBS10 KRT34 STAG3 EPHB6 PTGS2 WRAP73 DECR2 GSDMD TAP1 ACKR3 HP1BP3 HAUS6 MED4 AP4M1 GID4
AEN SNX15 SLC46A3 RAB20 FSTL3 NMB BBS7 CCRL2 APBB3 ARMC6 HOXB9 FAM50B ACYP2 TRMU LYPD1 TNFRSF11A PTGER2 COCH FER SAMD9 LRRC61 NUS1P3 PPBP POLR3F SNX10
MAGEF1 DDX54 IRF2BP1 SLC31A1 FOXC1 NR2C2 USP18 STX5 KRT16 CCL20 ACIN1 STK16 ITM2C IFNAR1 CIRSR TMEM40 LOC100288387 ZNF84 DYNC2I1 PLCB3 IRAK4 TMEM53 ERCC2 CLEC2B SNHG3
